Gene list: GPR56 knockdown 96h HA1E
Species: Homo sapiens
Database: Enrichr library L1000 Kinase and GPCR Perturbations
Set type: genes differentially expressed after knockdown, knockout, mutation or overexpression of the named gene
Resource: https://clue.io/

Up-regulated or higher (300):
ABCB9, ACHE, ACKR5, ADCY8, ADRA1D, ADRB3, AGAP2, AGR2, AKAP6, ALKBH4, AMHR2, ANKRD26, AP3M2, ARHGDIG, ARID1A, ARMC9, ART4, ASIC2, ASIC4, ASMTL-AS1, ATAT1, ATG3, ATXN2L, ATXN7L1, ATXN8OS,
BCO1, BIN3-IT1, BRCA1, BTN2A3P, C1orf35, C22orf46P, CACNA1F, CACNA1G, CACNG1, CAPN10, CC2D1A, CCDC33, CCDC40, CD2BP2, CDK5R1, CDKN2D, CEACAM4, CEACAM6, CEP131, CEP250, CES1, CHRND, CHST8, CIITA, CLCN7,
CNNM2, CNOT4, COA7, CPNE6, CRTC1, CRX, CRYBB3, CSNK1G1, CTAGE11P, CTNS, DCLRE1A, DDX47, DEPDC5, DLGAP1, DLX4, DMWD, DNASE1L2, DUSP4, EDA2R, EEF2KMT, EHMT2, EXOC7, EZH1, FANCC, FEV,
FGF16, FGF18, FKBPL, FLCN, FLJ20712, FOXB1, FOXD3, FOXL1, FOXN3-AS2, FRS3, GBX1, GDPD2, GJB4, GLRA1, GNAT1, GNG3, GOLGA2P5, GOLGA8G, GPATCH3, GPATCH4, GPR68, GPRASP3, GRIK3, GRIN1, GRM7,
GSC2, H1-1, H3C8, H4C7, HECTD3, HLCS, HOXD12, HSPA1L, HTR1D, HTR7P1, HYAL4, IGF2-AS, IKBKB, IRF2BP1, IRX5, ISG20L2, ITFG2, ITGB3, ITSN1, JRK, KCNAB3, KCNH4, KCNJ9, KCNQ1DN, KIF18B,
KIR2DL1, KIR3DX1, KPLCE, KRT19P2, KRT84, L3MBTL1, LARGE1, LBX1, LCMT2, LFNG, LGALS13, LHB, LIM2, LINC00115, LINC01711, LIPE, LLPH, LOC100129648, LOC257152, LOC441204, LPL, LRFN3, LRIT1, LRRC3, MACO1,
MADCAM1, MAMLD1, MAP3K19, MAPK8IP3, MAST1, MC2R, MED25, MIP, MMP14, MOS, MTHFR, MTHFSD, MTNR1B, MUSK, MUTYH, NACA, NCOR1, NCR1, NDOR1, NPAS2, NPHP4, NTN1, OBSCN, OPRD1, OR5I1,
OR7A17, OSBPL10, P2RX2, P2RX6, PAX3, PCBP3, PCDHGA11, PCDHGA3, PCDHGA9, PDE11A, PDIA2, PDX1, PGP, PI4K2A, PIDD1, PIWIL2, PLEKHH3, POGZ, PPIEL, PPIL6, PPP1R37, PRDM10, PRKAG2, PRKN, PRO2964,
PROS1, PRR14, PRSS53, PXDN, QTGAL, RAB7A, RACK1, RAI1, RANBP10, RAP2B, RAX, RBM12B-AS1, RERE, REX1BD, RGS12, RGS6, RHBDL1, RIMS2, RLBP1, RMND5B, RPS28, RPS2P45, RREB1, RSRC2, RUNX2,
RXFP3, SCGB1D2, SCGB2A1, SCN8A, SH3TC2, SHANK1, SLC14A2, SLC25A23, SLC27A2, SLC4A5, SLC52A1, SLC66A1, SLC66A3, SLC6A7, SMOX, SPHK2, SPIDR, SSTR1, ST8SIA2, STAB2, STIM1, SUPT7L, TAAR3P, TAF4, TAOK2,
TBR1, TCHH, TEX13B, THTPA, TIMM8A, TK2, TLR6, TMEM151B, TMEM160, TMPRSS5, TNK2, TNNI3K, TNPO2, TP73, TPI1, TPP1, TRBV10-2, TREH, TSC2, TTLL3, UBXN1, UCN, UCP3, UNC119, URB1,
UTF1, VAC14, VEGFB, VENTX, VPS13B, VWA7, WDR55, WDTC1, WNT1, WNT11, WNT2B, ZBTB22, ZBTB7A, ZBTB7B, ZMYND8, ZNF174, ZNF205-AS1, ZNF23, ZNF276, ZNF3, ZNF335, ZNF384, ZNF385D, ZNF696, ZSCAN26

Down-regulated or lower (300):
APAF1, PDHA2, IGFBP3, FH, OR10H1, PKD2L2, GPR45, TGFBRAP1, SMO, EXOG, TUBA3D, CCL16, KCNA4, FSHR, C8A, CRYGB, PSMD5, SLC35A1, ATP6V0A2, FXN, LDHAL6B, ACADSB, CIB2, PPEF2, FZR1,
SHBG, DGKE, LINC00312, ANAPC2, HPS6, MBL1P, NUP188, COL4A1, MRPL39, TRIM14, OR1E1, TIMM17A, TUBA3C, MON2, RS1, DDO, MYO9A, ZNF460, SENP2, DNAJB12, SETD3, DR1, RNLS, ELAC1, HSD17B3,
ACTR10, PTPRJ, USP39, GNAS, PDZD7, KMT2D, MTARC2, HACL2, PDGFB, GJA9, CRIP1, PDE6B, ZNF410, UBE2N, PSMA5, H4C13, POTEKP, IL12A, MYEF2, TUBGCP5, CCN2, NOS2, PCDH11X, FRMD8, IKZF2,
MAPKAPK2, EFCAB6, HAUS5, GIPR, LRAT, STAT5B, ZNF471, PML, H2BC15, EFCAB11, SP3P, SYDE1, LPAL2, YY2, NUP214, AGRP, SERPINF2, DRICH1, RELA, KDM8, VIM, HS3ST3B1, ACTA2, XCR1, RHOT1,
APOC4, LSM14A, CNGB3, ONECUT1, CWF19L1, RFWD3, NSUN7, ITIH4, FGF22, DGUOK, ATG10, NDUFAF5, GCAT, STAT2, TNFRSF8, SLC22A7, ONECUT2, TRPC4, C8B, DDX23, INTS15, SLC20A2, MTF2, NACA2, MIA2,
GLE1, PCYT1B, TDG, LYZL6, NUDCD3, AKT3, ZNF280B, RNF216, SGPL1, GPR107, PRDX6, CLDN11, SGTA, WNT8B, EWSR1, TPM2, ADAM20, RHBG, GPR132, GTF2A1, IL12B, RAB40AL, VCL, APOM, QPCTL,
FOXP3, SRF, ATP5F1B, ZNF550, MOB1A, PYGL, SLC12A4, TCP11L1, KDSR, SENP5, TAS2R7, SAA3P, LINC00837, DDX18, SLC49A3, CACNG5, SLC34A1, PAH, PSMB2, ZNF484, RARS2, GLUD1, DOP1A, PAK4, CYP20A1,
MCHR1, RABEPK, C2orf72, CCT8, GCGR, F11, NSL1, MARK4, TXNRD2, PHF20L1, UBE3A, KCNC3, RBMS2, KLHL36, CTAGE1, SMAD4, TEX12, IGHG1, CYLC2, F7, LOC100506469, DOCK10, IRF4, MKRN3, GCNT4,
ACRV1, LPCAT3, APOOL, PPP2R1B, POP4, SLC25A30, DCAF1, BICDL1, FKBP4, ATG13, ALDH1B1, OR3A1, PGK2, COX10, TTPA, POLR1E, MED27, CRHR2, INVS, ARHGAP1, CSRP1, ABCB11, SERPINE1, SLC25A4, PPARD,
NAA35, IL3, VEZT, SERPINA10, ZNF197, ARK2N, ART1, LOC646934, PPARA, L2HGDH, TBXA2R, GDNF, NKX3-1, PSMC1, DKFZP434C153, PHF7, PKN2, TPR, PRPS1L1, BLVRA, MAGOH, GSTT4, CDK2, DICER1, CCIN,
CBL, SNX4, ADAMTS8, CTDP1, PSKH1, LRRC40, EBF2, STAT5A, SCAF11, TAGLN, YIF1B, SIX5, ADH6, EXOSC2, ERGIC2, BTG4, DLX6, GABRR1, CYLC1, FABP2, NIN, LILRA6, MAML3, NDST4, FTCD,
MBD2, PSMD2, MASP2, NCLN, NF2, DCP1A, PREX2, RAPSN, CYP2D6, TIMP1, CCN1, GLUD2, TRAV8-3, PRODH2, KTN1, UPF1, TEX13A, PIAS2, HABP4, CINP, WRNIP1, TRAFD1, NT5M, DPYS, THOC5
